Gene set: LJP006 SKBR3 3H-WZ-4-145-10
Species: Homo sapiens
Database: Enrichr library LINCS L1000 Chem Pert
Set type: genes differentially expressed after treatment with a drug or compound
Resource: https://clue.io/

Up-regulated or higher (30):
- C1S (complement C1s)
- CA12 (carbonic anhydrase 12)
- CDKN1B (cyclin dependent kinase inhibitor 1B)
- CST3 (cystatin C)
- CXCL14 (C-X-C motif chemokine ligand 14)
- DDIT4 (DNA damage inducible transcript 4)
- DDX17 (DEAD-box helicase 17)
- DUSP1 (dual specificity phosphatase 1)
- ENPP2 (ectonucleotide pyrophosphatase/phosphodiesterase 2)
- GATA3 (GATA binding protein 3)
- GRIA2 (glutamate ionotropic receptor AMPA type subunit 2)
- HERPUD1 (homocysteine inducible ER protein with ubiquitin like domain 1)
- HSPA1A (heat shock protein family A (Hsp70) member 1A)
- HSPA2 (heat shock protein family A (Hsp70) member 2)
- ID2 (inhibitor of DNA binding 2)
- IFI27 (interferon alpha inducible protein 27)
- IFITM1 (interferon induced transmembrane protein 1)
- KLF2 (KLF transcription factor 2)
- LOC100505650
- NET1 (neuroepithelial cell transforming 1)
- NFKBIA (NFKB inhibitor alpha)
- PHGDH (phosphoglycerate dehydrogenase)
- QPCT (glutaminyl-peptide cyclotransferase)
- RHOB (ras homolog family member B)
- SOX4 (SRY-box transcription factor 4)
- TAL1 (TAL bHLH transcription factor 1, erythroid differentiation factor)
- TCF7 (transcription factor 7)
- TOB1 (transducer of ERBB2, 1)
- TSC22D3 (TSC22 domain family member 3)
- TXNIP (thioredoxin interacting protein)

Down-regulated or lower (32):
- ACP3 (acid phosphatase 3)
- ADO (2-aminoethanethiol dioxygenase)
- ALDH1A3 (aldehyde dehydrogenase 1 family member A3)
- AQP1 (aquaporin 1 (Colton blood group))
- CDC25A (cell division cycle 25A)
- CTSG (cathepsin G)
- DPP4 (dipeptidyl peptidase 4)
- DTX4 (deltex E3 ubiquitin ligase 4)
- DUSP4 (dual specificity phosphatase 4)
- EFNB2 (ephrin B2)
- EGR2 (early growth response 2)
- EPHA3 (EPH receptor A3)
- FZD7 (frizzled class receptor 7)
- G0S2 (G0/G1 switch 2)
- GATA2 (GATA binding protein 2)
- GNAL (G protein subunit alpha L)
- HAT1 (histone acetyltransferase 1)
- ITGAE (integrin subunit alpha E)
- KRT5 (keratin 5)
- LCN2 (lipocalin 2)
- MALL (mal, T cell differentiation protein like)
- MXRA7 (matrix remodeling associated 7)
- NFIB (nuclear factor I B)
- OLFM4 (olfactomedin 4)
- PCP4 (Purkinje cell protein 4)
- PTGIS (prostaglandin I2 synthase)
- PUF60 (poly(U) binding splicing factor 60)
- SERPINE2 (serpin family E member 2)
- SLC1A1 (solute carrier family 1 member 1)
- SLC4A4 (solute carrier family 4 member 4)
- SOX11 (SRY-box transcription factor 11)
- TUBB6 (tubulin beta 6 class V)
